# BE-09-HN23_10uM

Organism: Homo sapiens
Source: Harmonizome dataset NIBR DRUG-seq U2OS MoA Box Gene Expression Profiles
Set type: drug perturbation
Association: gene-drug perturbation associations by differential expression of gene following drug perturbation
Measurement: gene expression by RNA-seq

Dose=10uM, Sligrl-NH2, F2RL1 agonist targeting F2RL1 (Novartis, 9831050)

Increased expression (24):
- VIM (vimentin)
- LSM7 (LSM7 homolog, U6 small nuclear RNA and mRNA degradation associated)
- RPL36 (ribosomal protein L36)
- ATP5MC1 (ATP synthase membrane subunit c locus 1)
- RPS16 (ribosomal protein S16)
- FAU (FAU ubiquitin like and ribosomal protein S30 fusion)
- RPL18 (ribosomal protein L18)
- RPS11 (ribosomal protein S11)
- CCT7 (chaperonin containing TCP1 subunit 7)
- NME1 (NME/NM23 nucleoside diphosphate kinase 1)
- SF3B6 (splicing factor 3b subunit 6)
- RPS3 (ribosomal protein S3)
- RPS5 (ribosomal protein S5)
- RPL18A (ribosomal protein L18a)
- RPS29 (ribosomal protein S29)
- RPL30 (ribosomal protein L30)
- BEX2 (brain expressed X-linked 2)
- METRN (meteorin, glial cell differentiation regulator)
- RPS26 (ribosomal protein S26)
- COX6B1 (cytochrome c oxidase subunit 6B1)
- RPS17 (ribosomal protein S17)
- ATP5MF (ATP synthase membrane subunit f)
- RPS21 (ribosomal protein S21)
- ETFB (electron transfer flavoprotein subunit beta)

Decreased expression (9):
- NACC2 (NACC family member 2)
- AMIGO2 (adhesion molecule with Ig like domain 2)
- SERPINE1 (serpin family E member 1)
- SEMA7A (semaphorin 7A (JohnMiltonHagen blood group))
- GALNT10 (polypeptide N-acetylgalactosaminyltransferase 10)
- SLC39A7 (solute carrier family 39 member 7)
- REXO2 (RNA exonuclease 2)
- TOMM40L (translocase of outer mitochondrial membrane 40 like)
- TAGLN (transgelin)

Link: https://pubchem.ncbi.nlm.nih.gov/compound/9831050
